Set: Skeletal Atrophy Cancer-Cachexia Tumor-Bearing GSE114820 2
Species: Mus musculus
Database: Enrichr library RNAseq Automatic GEO Signatures Mouse
Study: GSE114820
Set type: genes differentially expressed between conditions of a GEO RNA-seq study

Up-regulated or higher (250):
Zfp609, Zfp641, Ccdc88c, Gm44578, Palld, Cd55b, Ints1, Osbpl6, Gbp7, Rpgrip1l, Ache, Ky, Gm44715, Resf1, Hr, Map2k6, Actn3, Mrtfb, Cstf2, Smpd4, Gpd1, Brd2, Gm15833, 3425401B19Rik, Herc1,
Tcf25, Agl, Tmem182, Kansl1l, Klhl23, Prkg1, Kcnq5, Ccnk, H6pd, Plxna1, Lrrcc1, Gm13378, Gm12185, Ryr1, Ubap2, Tbc1d22b, Ano5, Notch3, Tbx15, Rptor, Hoxa6, Gm14399, Sptbn5, Carm1, Myom2,
Hjv, Smpd1, Myh4, Fry, Phkb, Lrch4, Scube1, Rnf126, Sptbn2, Eml1, Myocd, Itsn1, Rcsd1, Ca3, Rnf123, Ide, Kmt5a, D2hgdh, Cux1, Acin1, Tmem94, Smtn, Eef2k, Ppp6r2, D430041D05Rik,
Kctd3, GM17555, Pxn, Entpd4, Faap100, Cdk16, Nf2, Entrep3, Gpc1, Gm2237, Srcap, Fbxw5, Kmt2e, Tesk1, Dvl3, AC245272.1, Gm7389, Pds5b, Ddr1, Meaf6, Lrtm1, Rps6ka2, Extl1, Scd3, Ptpn21,
Gnptab, GM21750, Tnik, Ibtk, Mdga1, Tmcc2, Ntng2, B4galnt3, 1700025G04Rik, Phtf2, Pogk, Tubgcp6, Dnmt3a, Mical2, Jak2, Rapgef1, Hip1, Thrap3, Septin3, Pde4a, Afap1l1, Rbbp6, Scmh1, Ptprs, Traf5,
Nfix, Camk2a, Prepl, Gm15737, Tars3, H4c16, Kcnu1, Pygm, Nfic, Aebp1, Gm42718, Styx, Cntnap2, Bltp2, Dock4, Arhgef11, Usp10, Fhod3, Zdhhc8, Stxbp4, Ap2a1, Lifr, Kcnc1, Dpysl5, Trak1,
Gm6829, Tcerg1, Map7d1, Satb1, Obscn, Casq1, Ppp1ccb, Ctif, Atp1b2, Wnk2, A330044P14RIK, Cacna1s, Cdh4, Arhgef37, Usp4, Rasgrp3, Crebbp, Hoxa2, Rnpepl1, Zfp398, Ccl28, Fem1al, Ppfia1, Lrp2bp, Asb16,
Pacs2, Bmp7, Ncor2, Pou6f1, Smarcc1, Tmem184c, Atp11a, Ank3, Sim2, Larp4b, Neurl1b, Ctdsp1, Wdtc1, Cep170b, Best3, Sema4d, Agtpbp1, Man2a2, Rps6kb1, 4833439L19Rik, Cdh13, Mfn2, Cuedc1, Fto, Adgrl1,
Sema6c, Med12, Smco1, Gpr157, Mtus1, Kmt2d, Gm8424, Gon4l, Gm17132, Sfi1, Dnaaf5, Atp9b, Synpo2, Mtmr10, Bcorl1, Mybpc2, Gpd2, Capzb, Sntb1, Chd6, Pitpnc1, Ice1, Stim2, Smyd2, Hdlbp,
Gm20683, Gm42785, Cd28, Ppp2r3a, Aqp4, Flvcr1, Map3k10, Sypl2, Irgm2, Parm1, Zfp202, Fxyd3, Arhgef6, Dop1b, Podxl2, Zmiz2, Dyrk1b, Slc7a2, Wdr7, Camk2b, Dhcr7, Map2k4, Speg, Ncoa6, Sobp

Down-regulated or lower (250):
Rps25, Rps16, Tnfaip8, Gm13772, Gm8797, Procr, Usp14, Nxt1, Ssu72, Tekt1, Rps27, Btf3, Dbi, Rpl27a, Cmtm7, Ifi27, H3c11, Tpt1, Ctsd, Hspb1, Gbe1, Asb11, Smim15, Mgst1, Arpc3,
Mrpl14, Tpt1-ps3, Wls, Lmcd1, Gm4045, Trim72, Hint1, Thyn1, Relb, Rpl24, Snx24, Rps10, Rplp0, GM11518, Gm10275, Gnpnat1, Prmt1, Trappc2b, Rps19, Siva1, Lbhd1, Pisd, Plcd3, Nsmce2, Psma1,
Eif3m, Gsta4, Orc6, Fabp3, Rpl39-ps1, Atf4, Gng5, Tspan15, Ptrh2, Rpl22, Rpl23, Cdkn2c, Fhl1, Snrpd1, H2-Q6, Rps13, Snrpd2, Atp6v1h, Fen1, Gm4459, Rpl23a-ps3, Dmac1, Fbxo32, Sell, Mcfd2,
Hnrnpf, Arpc1a, Bloc1s2, Ifi27l2a, Mrps18b, Rtl8c, Mrpl17, Comtd1, Rpl8, Rab33b, Pdcd10, H1f0, Rps20, Rpl27-ps3, Snrpb2, Hagh, Slc35b1, Tmem181a, Gm7332, Rps12-ps3, Rpl38, Rpa3, Ppil1, Psma5, H2-K1,
H3f3b, Ankrd2, Lars2, Cryab, Rida, Surf1, Eif1a, Hsph1, Tmem38b, Cd209b, Hsp90aa1, H2bc4, Klhl40, Pomp, Rnf121, Rps14, Rpl10, Nme2, Mrps6, Fbln5, Gm2546, Cisd1, Trim13, Psmd14, Samd10,
Ormdl3, Zfas1, Plekhj1, Bex1, Myl12b, Rab9, Dnajb2, Cpne1, Cnpy2, Tmbim1, Lamtor5, Tmem208, Gm20605, Rps6, Pdcd5-ps, H3f3a, Rasd2, Atraid, Use1, Rhebl1, Csrp3, Hspb3, Pigw, B2m, Rps28,
Wrnip1, Rpl36a-ps2, Arl6ip5, Trnau1ap, Edf1, Cstb, Hspb2, Mrpl16, Rps19bp1, Rpl13a, Gm6863, Mettl21a, H2-Q4, Smim30, H4c18, Mfsd1, Fabp4, Gabarapl2, H4c9, Yipf3, Rps21, Gdpd5, Sec22a, Gm10175, Ostf1,
Sap18b, Senp8, Slc35f5, Eif1, Spryd7, Smim11, Nop58, Hprt1, Rps12-ps4, Gm10123, Fbl, Mdp1, Rbm3, Nars2, C1qbp, BC029722, Hspb8, G0s2, Rpl9, Adipoq, Eif4a1, Ap2s1, Tmem14c, Cct4, Rpl10a-ps1,
Arl6ip1, Cct3, Commd2, Rplp1, Dnaja4, Hmgn1, Snrnp48, Surf2, Cfap418, Actr10, Vwa1, Gm7536, BC031181, Krtcap2, Cnr1, Selenom, Ppib, Cst6, Zfp688, Txn1, Slc71a2, Zfp580, Ciapin1, Eef1b2, Slc35a1,
Hspe1, Hspa5, Gm28437, Tmem256, Eda2r, Ddt, Stard3nl, Rpl37a, Zfp125, Cfd, Sms-ps, Ssna1, D030056L22Rik, Ppbp, Rps4x, Prdx1, Spryd3, Oat, Cox5a, Spry1, Hspb7, Rbm34, Rps8, Eif1b, Gsr
